Pemigatinib_KATO III
Homo sapiens, Harmonizome dataset Tahoe Therapeutics Tahoe 100M Perturbation Atlas

Pemigatinib perturbation in KATO III cell line (Tahoe Therapeutics)

Set type: drug perturbation
Association: gene-drug perturbation associations by differential expression of gene following drug perturbation
Measurement: gene expression by RNA-seq

Increased expression (100):
- EXT1 (exostosin glycosyltransferase 1)
- MBNL2 (muscleblind like splicing regulator 2)
- LMO7 (LIM domain 7)
- SIK3 (SIK family kinase 3)
- GDA (guanine deaminase)
- JMJD1C (jumonji domain containing 1C)
- EIF1 (eukaryotic translation initiation factor 1)
- ANXA1 (annexin A1)
- P4HB (prolyl 4-hydroxylase subunit beta)
- COBL (cordon-bleu WH2 repeat protein)
- MACC1 (MET transcriptional regulator MACC1)
- ZFAND3 (zinc finger AN1-type containing 3)
- ARHGAP42 (Rho GTPase activating protein 42)
- B2M (beta-2-microglobulin)
- CLTC (clathrin heavy chain)
- TNFRSF21 (TNF receptor superfamily member 21)
- SEC31A (SEC31 homolog A, COPII component)
- RAB7A (RAB7A, member RAS oncogene family)
- TES (testin LIM domain protein)
- EIF4A2 (eukaryotic translation initiation factor 4A2)
- AKAP13 (A-kinase anchoring protein 13)
- TXNRD1 (thioredoxin reductase 1)
- XKR6 (XK related 6)
- DDX60 (DExD/H-box helicase 60)
- PPP1R15A (protein phosphatase 1 regulatory subunit 15A)
- EIF2AK2 (eukaryotic translation initiation factor 2 alpha kinase 2)
- EPS8 (EGFR pathway substrate 8, signaling adaptor)
- KLHL29 (kelch like family member 29)
- COG5 (component of oligomeric golgi complex 5)
- IGF2BP2 (insulin like growth factor 2 mRNA binding protein 2)
- RNF213 (ring finger protein 213)
- FRMD5 (FERM domain containing 5)
- ETNK1 (ethanolamine kinase 1)
- TMEM106B (transmembrane protein 106B)
- GCLC (glutamate-cysteine ligase catalytic subunit)
- TMC5 (transmembrane channel like 5)
- PIBF1 (progesterone immunomodulatory binding factor 1)
- TXNIP (thioredoxin interacting protein)
- APLP2 (amyloid beta precursor like protein 2)
- INO80 (INO80 complex ATPase subunit)
- GULP1 (GULP PTB domain containing engulfment adaptor 1)
- FNIP1 (folliculin interacting protein 1)
- AHR (aryl hydrocarbon receptor)
- DENND4A (DENN domain containing 4A)
- MYOF (myoferlin)
- EZR (ezrin)
- SQSTM1 (sequestosome 1)
- UMAD1 (UBAP1-MVB12-associated (UMA) domain containing 1)
- RFX2 (regulatory factor X2)
- SLC39A11 (solute carrier family 39 member 11)
- MON2 (MON2 regulator of endosome-to-Golgi trafficking)
- VMP1 (vacuole membrane protein 1)
- CD55 (CD55 molecule (Cromer blood group))
- RFX3 (regulatory factor X3)
- LCOR (ligand dependent nuclear receptor corepressor)
- PDIA3 (protein disulfide isomerase family A member 3)
- MYO1E (myosin IE)
- ADGRG6 (adhesion G protein-coupled receptor G6)
- PTEN (phosphatase and tensin homolog)
- SLC38A2 (solute carrier family 38 member 2)
- NDFIP2 (Nedd4 family interacting protein 2)
- AGR3 (anterior gradient 3, protein disulphide isomerase family member)
- IARS1 (isoleucyl-tRNA synthetase 1)
- PABPC1 (poly(A) binding protein cytoplasmic 1)
- CCNH (cyclin H)
- PACSIN2 (protein kinase C and casein kinase substrate in neurons 2)
- CYSTM1 (cysteine rich transmembrane module containing 1)
- ARHGEF12 (Rho guanine nucleotide exchange factor 12)
- DDX60L (DExD/H-box 60 like)
- PTPRK (protein tyrosine phosphatase receptor type K)
- SLMAP (sarcolemma associated protein)
- GPHN (gephyrin)
- SEC61A1 (SEC61 translocon subunit alpha 1)
- ARPP19 (cAMP regulated phosphoprotein 19)
- GFPT1 (glutamine--fructose-6-phosphate transaminase 1)
- NFIB (nuclear factor I B)
- ATF5 (activating transcription factor 5)
- KRT17 (keratin 17)
- RAB1A (RAB1A, member RAS oncogene family)
- COPA (coat protein complex I subunit alpha)
- DYRK1A (dual specificity tyrosine phosphorylation regulated kinase 1A)
- WDR43 (WD repeat domain 43)
- SMURF2 (SMAD specific E3 ubiquitin protein ligase 2)
- ANKRD12 (ankyrin repeat domain 12)
- HKDC1 (hexokinase domain containing 1)
- CTNNA1 (catenin alpha 1)
- BRD2 (bromodomain containing 2)
- LURAP1L (leucine rich adaptor protein 1 like)
- EIF2A (eukaryotic translation initiation factor 2A)
- PCM1 (pericentriolar material 1)
- TCEA1 (transcription elongation factor A1)
- HM13 (histocompatibility minor 13)
- USP53 (ubiquitin specific peptidase 53)
- RNF111 (ring finger protein 111)
- ZNF148 (zinc finger protein 148)
- GPRC5A (G protein-coupled receptor class C group 5 member A)
- SMCHD1 (structural maintenance of chromosomes flexible hinge domain containing 1)
- TAF7 (TATA-box binding protein associated factor 7)
- USP9X (ubiquitin specific peptidase 9 X-linked)
- NOS1AP (nitric oxide synthase 1 adaptor protein)

Decreased expression (100):
- NPSR1 (neuropeptide S receptor 1)
- FGFR2 (fibroblast growth factor receptor 2)
- CEMIP (cell migration inducing hyaluronidase 1)
- MAML2 (mastermind like transcriptional coactivator 2)
- GMDS (GDP-mannose 4,6-dehydratase)
- HSPA5 (heat shock protein family A (Hsp70) member 5)
- HSD17B12 (hydroxysteroid 17-beta dehydrogenase 12)
- SCD (stearoyl-CoA desaturase)
- TPT1 (tumor protein, translationally-controlled 1)
- CDK6 (cyclin dependent kinase 6)
- TNIK (TRAF2 and NCK interacting kinase)
- TMSB10 (thymosin beta 10)
- EHBP1 (EH domain binding protein 1)
- ATP1B1 (ATPase Na+/K+ transporting subunit beta 1)
- PDIA4 (protein disulfide isomerase family A member 4)
- TANC1 (tetratricopeptide repeat, ankyrin repeat and coiled-coil containing 1)
- CYP3A5 (cytochrome P450 family 3 subfamily A member 5)
- KRT18 (keratin 18)
- CANX (calnexin)
- CEACAM6 (CEA cell adhesion molecule 6)
- NDRG1 (N-myc downstream regulated 1)
- ATF7IP2 (activating transcription factor 7 interacting protein 2)
- FDFT1 (farnesyl-diphosphate farnesyltransferase 1)
- ANKRD10 (ankyrin repeat domain 10)
- BACE2 (beta-secretase 2)
- RRBP1 (ribosome binding protein 1)
- LAMB3 (laminin subunit beta 3)
- HLA-C (major histocompatibility complex, class I, C)
- ASAP2 (ArfGAP with SH3 domain, ankyrin repeat and PH domain 2)
- ANO1 (anoctamin 1)
- HLA-B (major histocompatibility complex, class I, B)
- PRSS3 (serine protease 3)
- HNRNPA2B1 (heterogeneous nuclear ribonucleoprotein A2/B1)
- FLNB (filamin B)
- PTK2 (protein tyrosine kinase 2)
- PRKCA (protein kinase C alpha)
- AUTS2 (activator of transcription and developmental regulator AUTS2)
- TFRC (transferrin receptor)
- ST14 (ST14 transmembrane serine protease matriptase)
- ACTG1 (actin gamma 1)
- ACACA (acetyl-CoA carboxylase alpha)
- WDR45B (WD repeat domain 45B)
- AHNAK (AHNAK nucleoprotein)
- HSP90B1 (heat shock protein 90 beta family member 1)
- LPP (LIM domain containing preferred translocation partner in lipoma)
- RBM47 (RNA binding motif protein 47)
- SPIDR (scaffold protein involved in DNA repair)
- S100A6 (S100 calcium binding protein A6)
- WSB1 (WD repeat and SOCS box containing 1)
- CTBP2 (C-terminal binding protein 2)
- DYM (dymeclin)
- RSRC1 (arginine and serine rich coiled-coil 1)
- ARHGAP6 (Rho GTPase activating protein 6)
- AHNAK2 (AHNAK nucleoprotein 2)
- PPP4R3B (protein phosphatase 4 regulatory subunit 3B)
- SLC6A14 (solute carrier family 6 member 14)
- SULF2 (sulfatase 2)
- EPB41L2 (erythrocyte membrane protein band 4.1 like 2)
- SOX4 (SRY-box transcription factor 4)
- ONECUT3 (one cut homeobox 3)
- RIN2 (Ras and Rab interactor 2)
- ANKRD11 (ankyrin repeat domain 11)
- PPP6R3 (protein phosphatase 6 regulatory subunit 3)
- ARHGEF3 (Rho guanine nucleotide exchange factor 3)
- TMPRSS4 (transmembrane serine protease 4)
- PPARG (peroxisome proliferator activated receptor gamma)
- RBM39 (RNA binding motif protein 39)
- ZFAND6 (zinc finger AN1-type containing 6)
- ACSL1 (acyl-CoA synthetase long chain family member 1)
- CALR (calreticulin)
- HLA-A (major histocompatibility complex, class I, A)
- PGK1 (phosphoglycerate kinase 1)
- LARGE1 (LARGE xylosyl- and glucuronyltransferase 1)
- AGR2 (anterior gradient 2, protein disulphide isomerase family member)
- RB1CC1 (RB1 inducible coiled-coil 1)
- TNS4 (tensin 4)
- TBC1D5 (TBC1 domain family member 5)
- INSIG1 (insulin induced gene 1)
- PKP4 (plakophilin 4)
- EYA2 (EYA transcriptional coactivator and phosphatase 2)
- RABGAP1L (RAB GTPase activating protein 1 like)
- ETV6 (ETS variant transcription factor 6)
- NCOR2 (nuclear receptor corepressor 2)
- BTBD9 (BTB domain containing 9)
- KLK10 (kallikrein related peptidase 10)
- DSG2 (desmoglein 2)
- RPL34 (ribosomal protein L34)
- PKM (pyruvate kinase M1/2)
- CAPZB (capping actin protein of muscle Z-line subunit beta)
- LAMA4 (laminin subunit alpha 4)
- KLF13 (KLF transcription factor 13)
- KRT8 (keratin 8)
- FMN1 (formin 1)
- ANLN (anillin, actin binding protein)
- MYL12B (myosin light chain 12B)
- SDC4 (syndecan 4)
- ZFHX3 (zinc finger homeobox 3)
- SPTAN1 (spectrin alpha, non-erythrocytic 1)
- CUX1 (cut like homeobox 1)
- RPS3 (ribosomal protein S3)
